Set: piracetam-2861
Species: Homo sapiens
Database: Harmonizome dataset CMAP Signatures of Differentially Expressed Genes for Small Molecules
Set type: small molecule perturbation
Association: gene-small molecule associations by differential expression of gene following small molecule perturbation
Measurement: gene expression by microarray

Increased expression (99):
- BIN1 (bridging integrator 1)
- TBKBP1 (TBK1 binding protein 1)
- FCMR (Fc mu receptor)
- FGF5 (fibroblast growth factor 5)
- AMPD1 (adenosine monophosphate deaminase 1)
- BAIAP3 (BAI1 associated protein 3)
- PAX8 (paired box 8)
- TLE2 (TLE family member 2, transcriptional corepressor)
- RARA (retinoic acid receptor alpha)
- PTGER2 (prostaglandin E receptor 2)
- NR4A1 (nuclear receptor subfamily 4 group A member 1)
- CDC42EP3 (CDC42 effector protein 3)
- PIP5K1A (phosphatidylinositol-4-phosphate 5-kinase type 1 alpha)
- SNCA (synuclein alpha)
- ZNF518A (zinc finger protein 518A)
- STIM1 (stromal interaction molecule 1)
- CCDC71 (coiled-coil domain containing 71)
- HCFC1 (host cell factor C1)
- DEAF1 (DEAF1 transcription factor)
- KIAA0040 (KIAA0040)
- ERCC2 (ERCC excision repair 2, TFIIH core complex helicase subunit)
- BRF1 (BRF1 general transcription factor IIIB subunit)
- TMEM63A (transmembrane protein 63A)
- PCNX2 (pecanex 2)
- HCN2 (hyperpolarization activated cyclic nucleotide gated potassium and sodium channel 2)
- HSD17B14 (hydroxysteroid 17-beta dehydrogenase 14)
- MAP1S (microtubule associated protein 1S)
- GPER1 (G protein-coupled estrogen receptor 1)
- MOCS1 (molybdenum cofactor synthesis 1)
- FUT2 (fucosyltransferase 2 (H blood group))
- RANBP3 (RAN binding protein 3)
- GYG2 (glycogenin 2)
- CFHR4 (complement factor H related 4)
- DDX17 (DEAD-box helicase 17)
- TICAM1 (TIR domain containing adaptor molecule 1)
- GSTT4 (glutathione S-transferase theta 4)
- VEGFB (vascular endothelial growth factor B)
- AP1S1 (adaptor related protein complex 1 subunit sigma 1)
- TP53I11 (tumor protein p53 inducible protein 11)
- ECPAS (Ecm29 proteasome adaptor and scaffold)
- B3GALT4 (beta-1,3-galactosyltransferase 4)
- IFT140 (intraflagellar transport 140)
- SFI1 (SFI1 centrin binding protein)
- RUNX1 (RUNX family transcription factor 1)
- NCALD (neurocalcin delta)
- CDC14B (cell division cycle 14B)
- ZNF484 (zinc finger protein 484)
- GAS2 (growth arrest specific 2)
- IRF4 (interferon regulatory factor 4)
- ADORA3 (adenosine A3 receptor)
- CLSTN2 (calsyntenin 2)
- TRPM3 (transient receptor potential cation channel subfamily M member 3)
- CD22 (CD22 molecule)
- CCDC85C (coiled-coil domain containing 85C)
- LPCAT4 (lysophosphatidylcholine acyltransferase 4)
- FAM53B (family with sequence similarity 53 member B)
- EFNA3 (ephrin A3)
- CFTR (CF transmembrane conductance regulator)
- CTSZ (cathepsin Z)
- GLB1L (galactosidase beta 1 like)
- ABCB9 (ATP binding cassette subfamily B member 9)
- FOXG1 (forkhead box G1)
- CTSF (cathepsin F)
- TFAP2A (transcription factor AP-2 alpha)
- GRIK5 (glutamate ionotropic receptor kainate type subunit 5)
- SH3BP2 (SH3 domain binding protein 2)
- WDR55 (WD repeat domain 55)
- NPR1 (natriuretic peptide receptor 1)
- CSTF2T (cleavage stimulation factor subunit 2 tau variant)
- MBD3 (methyl-CpG binding domain protein 3)
- CALCR (calcitonin receptor)
- TREX1 (three prime repair exonuclease 1)
- SPRED2 (sprouty related EVH1 domain containing 2)
- SPINK5 (serine peptidase inhibitor Kazal type 5)
- REM1 (RRAD and GEM like GTPase 1)
- NPRL2 (NPR2 like, GATOR1 complex subunit)
- ZNF446 (zinc finger protein 446)
- FOSL2 (FOS like 2, AP-1 transcription factor subunit)
- MAFF (MAF bZIP transcription factor F)
- CLEC4E (C-type lectin domain family 4 member E)
- LYPLA2P1 (LYPLA2 pseudogene 1)
- RASA3 (RAS p21 protein activator 3)
- GFI1 (growth factor independent 1 transcriptional repressor)
- VLDLR (very low density lipoprotein receptor)
- YPEL1 (yippee like 1)
- VAMP5 (vesicle associated membrane protein 5)
- SCLY (selenocysteine lyase)
- CAVIN1 (caveolae associated protein 1)
- BCO1 (beta-carotene oxygenase 1)
- ADGRA2 (adhesion G protein-coupled receptor A2)
- ARR3 (arrestin 3)
- RREB1 (ras responsive element binding protein 1)
- OAS2 (2'-5'-oligoadenylate synthetase 2)
- OTUB2 (OTU deubiquitinase, ubiquitin aldehyde binding 2)
- SDC2 (syndecan 2)
- RORC (RAR related orphan receptor C)
- ZNF282 (zinc finger protein 282)
- PER1 (period circadian regulator 1)
- ADGRG2 (adhesion G protein-coupled receptor G2)

Decreased expression (97):
- TNS2 (tensin 2)
- SYT17 (synaptotagmin 17)
- DNM1 (dynamin 1)
- TRPV6 (transient receptor potential cation channel subfamily V member 6)
- PHF14 (PHD finger protein 14)
- CCZ1B (CCZ1B vacuolar protein trafficking and biogenesis associated)
- VCPIP1 (valosin containing protein interacting protein 1)
- VASH2 (vasohibin 2)
- GSTA4 (glutathione S-transferase alpha 4)
- SNHG20 (small nucleolar RNA host gene 20)
- SMG1 (SMG1 nonsense mediated mRNA decay associated PI3K related kinase)
- AGMAT (agmatinase (putative))
- H4C5 (H4 clustered histone 5)
- ZBED8 (zinc finger BED-type containing 8)
- H3C2 (H3 clustered histone 2)
- AKT2 (AKT serine/threonine kinase 2)
- SLC16A7 (solute carrier family 16 member 7)
- SOX3 (SRY-box transcription factor 3)
- AFAP1 (actin filament associated protein 1)
- C1QTNF3 (C1q and TNF related 3)
- HGSNAT (heparan-alpha-glucosaminide N-acetyltransferase)
- ZNF37BP (zinc finger protein 37B, pseudogene)
- ZBTB33 (zinc finger and BTB domain containing 33)
- STEEP1 (STING1 ER exit protein 1)
- FKBP1B (FKBP prolyl isomerase 1B)
- ERCC4 (ERCC excision repair 4, endonuclease catalytic subunit)
- CHM (CHM Rab escort protein)
- TRIM5 (tripartite motif containing 5)
- MBTD1 (mbt domain containing 1)
- DGKE (diacylglycerol kinase epsilon)
- GTPBP3 (GTP binding protein 3, mitochondrial)
- MBTPS2 (membrane bound transcription factor peptidase, site 2)
- KLHL27 (kelch like family member 27)
- SLC16A6 (solute carrier family 16 member 6)
- RAB3A (RAB3A, member RAS oncogene family)
- IPO8 (importin 8)
- SPINK4 (serine peptidase inhibitor Kazal type 4)
- SSR3 (signal sequence receptor subunit 3)
- ZNF606 (zinc finger protein 606)
- RASL11B (RAS like family 11 member B)
- LSM14B (LSM family member 14B)
- TM6SF1 (transmembrane 6 superfamily member 1)
- ACAD10 (acyl-CoA dehydrogenase family member 10)
- XPNPEP3 (X-prolyl aminopeptidase 3)
- FKBP14 (FKBP prolyl isomerase 14)
- ARHGDIB (Rho GDP dissociation inhibitor beta)
- PRKAB2 (protein kinase AMP-activated non-catalytic subunit beta 2)
- CDKL3 (cyclin dependent kinase like 3)
- SUZ12P1 (SUZ12 pseudogene 1)
- STAG3L4 (STAG3 cohesin complex component like 4 (pseudogene))
- DNAJA4 (DnaJ heat shock protein family (Hsp40) member A4)
- H4C6 (H4 clustered histone 6)
- TAOK1 (TAO kinase 1)
- EMSY (EMSY transcriptional repressor, BRCA2 interacting)
- DEPDC1 (DEP domain containing 1)
- MTHFSD (methenyltetrahydrofolate synthetase domain containing)
- SUV39H2 (SUV39H2 histone lysine methyltransferase)
- PLCD1 (phospholipase C delta 1)
- ZNF35 (zinc finger protein 35)
- USP36 (ubiquitin specific peptidase 36)
- STX1A (syntaxin 1A)
- PARPBP (PARP1 binding protein)
- KCNMB4 (potassium calcium-activated channel subfamily M regulatory beta subunit 4)
- ATP8B2 (ATPase phospholipid transporting 8B2)
- GUSBP3 (GUSB pseudogene 3)
- LY6D (lymphocyte antigen 6 family member D)
- FGD6 (FYVE, RhoGEF and PH domain containing 6)
- LZTS3 (leucine zipper tumor suppressor family member 3)
- TRMT2B (tRNA methyltransferase 2B)
- METTL16 (methyltransferase 16, RNA N6-adenosine)
- NXPE3 (neurexophilin and PC-esterase domain family member 3)
- ZNF587 (zinc finger protein 587)
- SLC7A2 (solute carrier family 7 member 2)
- RWDD3 (RWD domain containing 3)
- SHARPIN (SHANK associated RH domain interactor)
- AP1G2 (adaptor related protein complex 1 subunit gamma 2)
- ZNF669 (zinc finger protein 669)
- ERCC5 (ERCC excision repair 5, endonuclease)
- GTF2I (general transcription factor IIi)
- PRPF19 (pre-mRNA processing factor 19)
- VGF (VGF nerve growth factor inducible)
- PDE12 (phosphodiesterase 12)
- LYL1 (LYL1 basic helix-loop-helix family member)
- PLEKHB1 (pleckstrin homology domain containing B1)
- HOXC10 (homeobox C10)
- NUDT13 (nudix hydrolase 13)
- TFAP4 (transcription factor AP-4)
- POLH (DNA polymerase eta)
- DNAJC3 (DnaJ heat shock protein family (Hsp40) member C3)
- FLCN (folliculin)
- MINDY3 (MINDY lysine 48 deubiquitinase 3)
- FAM169A (family with sequence similarity 169 member A)
- MED18 (mediator complex subunit 18)
- TRAF2 (TNF receptor associated factor 2)
- XRCC2 (X-ray repair cross complementing 2)
- NPY1R (neuropeptide Y receptor Y1)
- TSPAN5 (tetraspanin 5)
